Experiment: ATF6B KO MOUSE GSE35651 CREEDSID GENE 2659 DOWN
Species: Mus musculus (genes given as human orthologs)
Database: ChEA3 benchmark signatures
Content: genes that go down after a single transcription factor is knocked out, knocked down or overexpressed (GEO study)

Genes (252):
LRTM2, IL12B, CCDC162P, SPATA18, DHRS9, CHRNA5, DMP1, XCL1, MFSD6L, RANBP17, LY6G6C, CCDC85A, GPAT3, SNURF, DNAH2, NRG1, IFNG, IL6, ZIC4, PADI6, MYBPC3, CRISP3, CH25H, NANOS3, PAX7,
TMEM190, PHOX2B, CCKAR, MYL7, IL1RN, SHH, CCN3, FADS6, PLET1, ADGRA1, GRIP1, ZFHX4, EYA2, UCN2, CPA4, FCRL1, ETV5, WNT5A, F2, KCNIP1, CD160, SDS, ESM1, LKAAEAR1, TPD52L1,
DDX43, POF1B, OLFML2B, ANGPTL4, GPR6, SLC3A1, ADAMTSL2, GALR1, ACRV1, RASGEF1C, KRT71, SNTG1, VSIG2, ACACB, SLC51A, MS4A5, MYOT, S100A9, ASB4, UBD, ATF6B, TMEM139, DBP, POU2F3, MAGEA5P,
TTC21A, S100A8, ATP2B3, LYPD3, CDH10, HMGCS2, GP9, ARL14, UNC79, HTR6, GGT1, ST3GAL1, SPP1, SLC22A6, CHRNA4, MYOM2, HTR5A, SLC16A8, HTR2B, FABP2, CST11, ISL2, CFAP61, PLPPR5, SCGB3A1,
ELOVL4, MEIG1, STYXL2, AK4, PADI2, NOS2, MS4A1, SLC10A6, REG3G, CXCL11, DUSP29, MYBPH, MSC, SLC9A3, GPR27, MMP3, SPRR1A, EPPIN, TFPI2, CLVS2, SARM1, TAS1R3, DIO3OS, KRT6B, CXCL9,
ADH4, TMIGD1, ACOD1, PCDHB10, PRR5L, PRKG2, NTS, SPTSSB, A2M, FCMR, CXCL10, TPH1, ABCA12, ISX, ADORA2B, IGFALS, GCSAM, DMRTA1, NUDT10, CCL3, ERC2, PSPN, STEAP4, HSD3B1, KRT75,
SIX2, GPR39, TMSB15A, KCNE2, TNF, CMAHP, PRAP1, CCK, KLHL40, HTR1D, IDO1, NRN1, CCL20, GALNT13, PLN, ADCY2, TEX12, KCNS1, CHRDL2, TEKT1, ADAM18, GEM, UBASH3A, VNN1, NAGS,
CD96, SYCE1, UGT1A1, CIMAP1C, ANKRD34B, FOSL1, PCSK5, TFF2, RALYL, ERICH3, BHMT, ANGPT1, PTK6, SLC47A1, TRIM29, SLC6A15, ARL11, PDGFB, MYADML2, F2RL3, LILRA5, GNG4, CCR7, SLC51B, HKDC1,
TNFSF8, S1PR4, MGAT4C, AADAC, ZNRF4, DIO2, USP50, GRIP2, FAM167A, HTR7, GJA10, NOL4, ART4, ADRA2A, NR1D2, WFDC12, SPESP1, LYZL6, DSCAM, TREX2, FFAR4, HSD17B13, CABP1, TCF23, ARG2,
SCGB2B2, LHFPL5, SPMAP2, MMP13, TAS1R2, EMP1, FPR1, SERPIND1, FABP1, HTR2C, DISP3, BHMT2, COL28A1, CPNE8, DMGDH, PCDH15, CST6, SLC13A1, DNAH17, LRRN1, SLC10A2, COLEC10, ALPI, MMP10, VSTM2A,
DPYS, EDA
